Keloid Implicated Preliminary Atac GSE125022 1
Homo sapiens, Enrichr library RNAseq Automatic GEO Signatures Human

Study: GSE125022
Set type: genes differentially expressed between conditions of a GEO RNA-seq study

Up-regulated or higher (250):
AC145212.2, ACKR4, ADAM33, ADAMTS14, ADAMTS5, AHRR, AKR1C2, AKR1C3, ALDH1A3, ALPK2, ANGPTL4, ANLN, ANXA1, APCDD1, ARHGAP29, ARL4C, ASPA, ASPM, ATP2B4, ATP8B1, AURKA, AXL, BDKRB2, BIRC5, BMP2K,
BUB1, BUB1B, C11orf87, C12orf75, C1QTNF1, CADM1, CAV1, CCN1, CCNB1, CD109, CD44, CD9, CDC20, CDC25B, CDC42EP3, CDH13, CDK1, CEMIP, CENPE, CENPF, CEP55, CH507-9B2.3, CIT, CKAP2, CKAP2L,
CLDN11, CLU, COL18A1, COL27A1, COL5A3, COL7A1, COLEC12, COMP, CPED1, CPQ, CPXM2, CREB5, CRYBG1, CSPG4, CTSC, CYP26B1, DCHS1, DDX10, DDX3Y, DENND2A, DHCR24, DKK1, DKK2, DLGAP5, DNMT1,
DRD1, DSEL, EFEMP1, EFNB2, ELAPOR2, ELFN1, ELL2, EMILIN2, ENPP2, FAM20C, FANCI, FARP1, FBLN7, FGF5, FOSL1, FOXM1, FST, GALNT16, GAS6, GLRB, GRIA3, GRIA4, H2AX, HJURP, HMGA1,
HOXA11, ID4, IGFBP2, IGFBP4, IGFBP5, IQGAP3, ITGA4, ITGA8, ITGB8, ITIH5, JUN, KCNIP3, KDM5D, KHDRBS3, KIF11, KIF20A, KIF23, KIFC1, KIT, KLF4, KNL1, LAMA2, LAMB1, LGALS1, LMNA,
LMNB1, LMNB2, LOXL4, LRRN4CL, MAMLD1, MCM3, MCM4, MCM5, MEOX2, MKI67, MME, MOCOS, MRGPRF, MTCL1, MTND1P23, MTND2P28, MYBL2, NANOS1, NCAM1, NCAPG, NCAPG2, NES, NGF, NLGN4Y, NPTX1,
NQO1, NSD2, NTN1, NUSAP1, OLFM2, OSR1, PAM, PBK, PDGFC, PDPN, PI4KAP1, PITPNM3, PLCB4, PLK1, PLPP3, PLXNB3, PLXNC1, PRC1, PREX2, PRKCA, PRKY, PRR11, PRSS51, PSG5, PTGS1,
PTX3, RAB3B, RABGAP1, RACGAP1, RGMB, ROBO2, RPL13P12, RPL9, RPS26, RPS4Y1, RRAS2, RRM2, RSPO1, SACS, SCARA3, SDK1, SEMA3A, SEMA5A, SEPTIN9, SGMS2, SHCBP1, SHISA9, SHOX, SIM1, SIPA1L2,
SIRPA, SLC1A2, SLC1A3, SLC35E2B, SLC9D1, SMC4, SOCS2, SPAG5, SSTR1, STC1, STC2, STEAP3, STEAP4, STK32B, STMN1, SVEP1, TACC3, TAFA5, TBC1D3E, TCF19, TGFBR3, THBS4, TIPARP, TK1, TLN2,
TNFRSF11B, TNFRSF19, TNXB, TOP2A, TPX2, TRPV2, TUBA1A, TUBA1B, TUBA1C, TUBB, TUBB4B, TWIST2, TXLNGY, TYMS, UBASH3B, UBL3, UGCG, UHRF1, USP9Y, VIM, VSIR, WNT2, WNT5A, WNT5B, ZIC1

Down-regulated or lower (250):
DDX3X, CTHRC1, GALNT10, IGFBP7, HERC2P2, SMOC2, ANGPT1, CCN2, CPM, CCDC85A, PLPP1, TACC1, MTCO1P12, DBN1, TRPC6, CNN1, COL4A1, CYBRD1, PLOD2, SFRP2, CHRM2, EOGT, SGK1, FZD4, COL11A1,
TSC22D3, MTRNR2L8, CALD1, SAMTOR, MEST, GAS7, CERCAM, MYLK, ABTB2, CADM3, ABCA8, MTRNR2L1, ECM2, XG, PDLIM5, RHOBTB3, IGF2, DNAH10, SLC38A4, PCDH7, MFAP4, SHROOM3, INHBA, CHN1, LIMCH1,
IGFBP3, HTRA1, NAV3, RARRES2, GYS1, SYNPO2, GABARAPL1, PALM, MMP14, PRPS1, PLXND1, TNS1, CXCL12, VMP1, PCSK7, RDH10, GDF6, SPARC, TP53I3, SRD5A2, SKIL, TGFBI, CAPN6, KDM5C, PDE1C,
KCNE4, ARHGAP1, MFAP2, HPS5, ADH1B, SYNPO, ABCA1, HOXC6, TPM1, CDH2, C1QTNF3, TAGLN, CMAHP, TIMP3, FNDC1, UACA, SLC16A3, SLC29A1, TRIL, COPG2, ABHD4, ISLR, HAPLN1, STMN2, TGFB3,
AK4, PLS3, WNT4, PTGIS, LGALS3BP, SRPX2, F2R, PCSK5, SDC1, FBN2, NEO1, SLC46A3, MTCH1, KRT7, COL4A5, KANK1, NNMT, SELENOP, VCAN, COL15A1, PAX3, NR2F1, DSE, PRSS23, GBE1,
PPP1R12B, LMO4, TPD52L1, CORO2B, PMEPA1, C3, THNSL2, IL32, GOLGA8B, GREB1L, PALLD, CDH11, ATF5, SLC2A1, GSTM3, GALNT1, MBP, MFAP5, MMP2, PBX1, LRRC32, ST3GAL1, LMOD1, ABCC9, CES1,
FGF7, NID2, MYL9, GBP3, NUAK1, JADE1, IER3, HOXB3, BAMBI, IRAG1, PPP1R13L, C11orf96, CLIC3, WWC2, DACT1, GLS, ARHGAP28, ACVR2A, LUZP2, EPAS1, SH3PXD2A, SNX30, CHPF, FIBIN, HOXC9,
MAB21L1, DOK4, CDKN2B, PLXDC2, OXTR, TNFSF4, TMEM176B, MMP3, JAM2, PAPSS2, TMTC1, PIM1, ITGA11, NTM, FZD7, SPON1, ITGA1, TPI1, CDK7, CORIN, GPC4, ALDOA, SORCS2, LARGE1, PIEZO2,
MTRNR2L12, C1orf198, MBD2, COL4A2, AEBP1, GATD3, CSRP2, RHOBTB1, IFI6, ACTC1, NPNT, SLC44A1, C1QTNF5, BGN, COL10A1, ITGB5, ITGB1, NRG1, SPART, ARHGAP31, UGP2, LRRC15, SULF1, MAP2, CNN2,
ACTA2, HOXC8, IGF1, TRIB2, CLIP4, LTBP2, SKAP2, ITGAV, EFR3A, PODNL1, DDIT4, INMT, BHLHE40, TXNIP, EDIL3, ELN, NOMO3, NRBF2, PGRMC2, ADAMTS12, SERTAD4, MFAP3L, UCHL1, DEPTOR, MT-CO1
